Organism: Homo sapiens
Source: Enrichr library LINCS L1000 Chem Pert
Set type: genes differentially expressed after treatment with a drug or compound
Resource: https://clue.io/

Up-regulated or higher (49):
ADD3, APOE, ARHGAP15, ARID4B, BAZ2B, BCL7B, CCND2, CDH2, CXCL2, CXCL3, CXCL8, DCPH1, DMXL2, EPCAM, ETV1, FOLR1, FUT8, H1-2, HBP1, HERPUD1, IGF1R, KDM3A, KIAA0753, KIF14, KIF20A,
LUM, MAMLD1, MEG3, MSRB2, MYLIP, NBR1, NRCAM, PAN2, PIGB, PILRB, PLAT, PRKACB, RUBCNL, SERPINE2, SNHG32, SOCS2, ST6GALNAC2, STAR, STAT5B, TBC1D4, TBX3, TLR4, TOP2A, TXNIP

Down-regulated or lower (48):
ACAT2 ACTN1 ADO AGT C14orf132 CA2 CAST CAV1 CDC45 CEBPA CHI3L1 CKB CRYBG1 DCUN1D4 DDX3Y EFEMP1 EIF1AY ENC1 EPAS1 FABP5 FRZB G0S2 GLUL HMGCS1 ITPKB
JAG1 KDM5D KLF10 LMO2 LTF MAFB MAOB NXN PFN2 PI3 PROM1 RGCC RGS2 RPS4Y1 S100A10 SH3TC1 SLC25A46 SNAP25 SQLE TSPYL5 TUBB2A TXNDC9 ZFP36L2

Gene set: LJP005 MCF7 3H-torin-2-0.37
